Gene list: NR3C1 KO MOUSE GSE23724 CREEDSID GENE 3014
Species: Mus musculus
Database: Enrichr library TF Perturbations Followed by Expression
Study: GSE23724
Set type: genes differentially expressed after knockdown, knockout, mutation or overexpression of the named gene
Resource: http://www.ncbi.nlm.nih.gov/geo/

Up-regulated or higher (213):
Abca1, Abcc3, Abhd14b, Adam17, Adipoq, Ahcyl1, Alb, Ank1, Apoe, Arg2, Arhgap1, Arhgap18, Arhgap21, Aspm, Bbox1, Bcl6, Bhlhe40, C6, Calhm5, Camp, Catsperz, Cbl, Ccl3, Ccn2, Ccng2,
Cd109, Cd14, Cd2ap, Cd74, Cd83, Cd9, Cdkn2b, Cep192, Cfap97, Cilp, CKMT1A, Clca2, Cldn10, Cldn23, Cldn8, Clec10a, Clec12b, Col14a1, Corin, Ctnnb1, Ctse, Ctsg, Cxadr, Cyp17a1, CYP2G1P,
Dct, Ddit4, Ddx19a, Ddx60, Dock1, Dsc3, Dynap, Eaf2, Echdc1, Ednrb, Eif4g1, Elf5, Enpep, Epha4, Exph5, F3, Faah, Far2, Fetub, Fgf1, Fgl2, Fut1, Fxyd3, Fzd4, Gan,
Gem, Gfra1, Ghr, Gnptab, Golph3l, Gorab, Gpr37, Gpx3, Gsta2, Gsta3, Gsta4, H2bc27, H3f3b, Hcar2, Hhip, Hnmt, Hpgds, Hsd11b1, Hsd17b2, Ikzf2, Il15, Il34, Jak1, Kdm3a, Kif11,
Kif20a, Klhl24, Klk6, Krt19, Krt25, Krt26, Krt27, Krt28, Krt34, Krt35, Krt71, Krt73, Krt75, Krt77, Krt80, Krt85, Lce3c, Lgals3bp, Lgals9, Lin7c, Lpar3, Lrat, Lrrc15, Ly86, Mbtps1,
Mc2r, Med27, Met, Mid2, Mir205, Mme, Mob1a, Mr1, Mst1, Mtmr1, Muc15, Mxi1, Myh14, Myl2, Nbr1, Ncf1, Nebl, Nedd4, Nid2, NR1I4, Nup205, Ocln, P2ry1, P4ha1, Pard3,
Pard6g, Pcdh18, Pcgf1, Pex3, Plbd1, Pmel, Pon3, Prkch, Prr9, Cap1, Psors1c2, Ptgfr, Pthlh, Ptpn13, Rab18, Rab40c, Rassf6, Rassf9, Dsc1, Rdh11, Rdh12, Rgs18, Rgs5, Rhbg, Rnase1,
Rsad2, Sdr16c5, SDR16C6P, Sema3a, Sema3d, Serinc1, Spp1, Slc15a2, Slc39a10, Slc40a1, Slit2, Smc1a, Sprr1a, Srd5a1, Steap4, Sun1, Taf1b, Tbc1d15, Tchh, Tgfbr3, Tgif1, Tnfrsf19, Tnmd, Top2b, Tox3,
Trim2, Trim29, Tspyl4, Twsg1, Tyrp1, Upk3b, Vav3, Vcl, Vdr, Vnn1, Vps35, Wdr47, Wnt3

Down-regulated or lower (238):
Acp7, Actn2, Actn3, Adamtsl4, Adgrd1, ADH1A, Alas2, Aldh1a1, Alox12b, Aloxe3, Ang, Anxa11, Arhgef37, Asb11, Asns, Atp6v1c2, Blmh, Bmp2, Cacna1s, Cacng1, Calca, Capn9, Casq1, Casq2, Cbln2,
Cckar, Cd163, Cdsn, Cela1, Cgref1, Chga, Chst1, Cidea, Ciz1, Ckmt2, Clu, Cmklr2, Col5a3, Col7a1, Cpa4, Csf2rb, CSF2RBP1, Ctnnbip1, Cyp26b1, Cyp2s1, Dancr, Dapl1, Defb1, Dexi, Dhrs7c,
Dmpk, Dnm3os, Dusp5, Ecm1, Efemp1, Efhd1, Elovl7, Entpd4, Fam25a, Fam3b, Flg, Fkbp5, Fmo1, Fmo2, Fndc9, Fxyd5, G0s2, Gadl1, Gcnt1, Gcsam, Gfi1, Gfpt2, Ggct, Gjb2, Gjb4,
Gjb6, Gnaz, Gpat3, Gpld1, Gpr65, Gpsm1, Gramd1c, Grap, Gsdma, Gsdmc, Gsto1, Hdc, Hif3a, Hopx, Hsbp1l1, Hspb3, Ifitm1, Ifrd1, Igfbp6, Il18, Il1a, Il22ra2, Il31ra, Il36a, Itgb3,
Itpripl2, Ivl, Jdp2, Kcne3, Kcne5, Kcnj12, Rbp2, Kprp, Krt12, Krt13, Krt18, Krt6b, Krt7, Krt78, Krt8, Lce1b, Lce1c, Lce1d, Lce1f, Lcp2, Lnx1, Lrg1, Lrrn4cl, Lyve1, Mal2,
Map2, Meg3, Mfap5, Mgp, Miat, Mir17hg, Mlf1, Mybpc2, Myh1, Myh8, Myl3, Myl7, Mylk4, Mymk, Myom1, Myom3, Myoz1, Nccrp1, Nenf, Nfe2, Nkpd1, Nlrp10, Nmb, Nr3c1, Nt5dc2,
Nuak2, Otop3, P4ha2, Pabpc1, Padi2, Pamr1, Pbxip1, Pdk4, Per1, Pgam2, Pgm2, Phyhipl, Pi16, Pkdcc, Pla2g4d, Pla2g5, Plin4, Plk3, Ppara, Ppfia3, Ptgs1, Pygm, Rassf5, Rbm15, Rdh13,
Retreg1, Rnf128, Rnf208, Rptn, Rtl3, Sack1g, Sdcbp2, Sdr42e1, Sec14l5, Selenom, Serpina12, Serpinb7, Six1, Slc10a6, Slc27a4, Slc34a2, Slc35d3, Slc6a19, Slc6a4, Slc7a5, Slc7a8, Slco2b1, Sln, Smpx, Smtnl1,
Snhg7, Snord47, Snta1, Socs2, Xdh, Spink5, Sprr1b, Sprr2d, Stbd1, Sult1a1, Sybu, Synpo2l, Tac1, Tcf23, Tent5b, Tex264, Tgm2, Timp4, Tmem117, Tmem229b, Tmem40, Tmigd1, Tmod1, Tmprss11f, Tmprss13,
Tnnc1, Tnnt1, Tnnt3, Tnxb, Trex2, Tuba4a, URAHP, Usp2, Vasn, Vat1, Vwf, Wnt2, Zbtb16
